C19orf84
Homo sapiens, CM4AI KOLF21J CRISPRi Gene Perturbation Atlas, Harmonizome

Up-regulated genes (31):
- ACCS (1-aminocyclopropane-1-carboxylate synthase homolog (inactive))
- ARHGAP20 (Rho GTPase activating protein 20)
- ATP2C2 (ATPase secretory pathway Ca2+ transporting 2)
- CDKAL1 (CDKAL1 threonylcarbamoyladenosine tRNA methylthiotransferase)
- CTU1 (cytosolic thiouridylase subunit 1)
- GJB3 (gap junction protein beta 3)
- GJC2 (gap junction protein gamma 2)
- GLMN (glomulin)
- HAVCR1 (hepatitis A virus cellular receptor 1)
- IQCF3 (IQ motif containing F3)
- LRRK2 (leucine rich repeat kinase 2)
- MTHFSD (methenyltetrahydrofolate synthetase domain containing)
- NLRC3 (NLR family CARD domain containing 3)
- NOX3 (NADPH oxidase 3)
- OR4D1 (olfactory receptor family 4 subfamily D member 1)
- PKHD1L1 (PKHD1 like 1)
- PON3 (paraoxonase 3)
- RASA4B (RAS p21 protein activator 4B)
- RBSN (rabenosyn, RAB effector)
- RNF17 (ring finger protein 17)
- RPS11 (ribosomal protein S11)
- SBK1 (SH3 domain binding kinase 1)
- SGO1 (shugoshin 1)
- SIX3 (SIX homeobox 3)
- SLC2A1 (solute carrier family 2 member 1)
- SPMIP6 (sperm microtubule inner protein 6)
- TMSB4X (thymosin beta 4 X-linked)
- TOGARAM2 (TOG array regulator of axonemal microtubules 2)
- TPPP (tubulin polymerization promoting protein)
- WFDC10B (WAP four-disulfide core domain 10B)
- ZBTB1 (zinc finger and BTB domain containing 1)
